# GSE195663 0 V 2 CISPLATIN HUMAN

Organism: Homo sapiens
Source: Enrichr library RummaGEO DrugPerturbations 2025
Set type: genes differentially expressed after treatment with a drug or compound
Resource: https://rummageo.com/

Up-regulated or higher (383):
ARHGAP44, RECQL4, EXOSC9, TM2D2, SPTY2D1, UBFD1, KCNV1, SRRT, ATG12, JMJD6, EFNB2, TUBA4A, ZNF419, EID2, SLC40A1, RSRC2, MIDN, TIFA, UBE2S, ZNF367, MPHOSPH10, FBXO5, FERMT3, H2AX, MAT2A,
EPOP, DNAJA4, MEPCE, FBXL6, DOK3, USP1, C1orf52, OVOL1, TPRN, TMEM169, ZBTB48, PELO, DNAJC2, INSM2, ZNF582, ZNF574, SPATA2, UCHL1, FAM24A, NEFM, SNRNP70, MYLIP, FZD1, OR2AE1, TOB2,
DIPK2A, PRPF38B, SIX2, CALM1, NSUN5, CCDC71L, SIX5, ARF6, CBLL1, GPN2, DNAJA1, SDE2, VAMP1, GPR6, ARL4A, SRSF2, SIKE1, NFKBIE, PIDD1, C12orf57, LY6G6C, ZNF425, BTG2, CYCS, ENC1,
AKT1S1, E2F8, RASSF1, COX5B, NOA1, TONSL, RGS16, ASF1B, CISH, RSL24D1, SMG8, BRF2, THAP2, RBM39, RBM14-RBM4, PLPP7, RSRP1, H2AC14, PRR20E, ZNF593, DDX39B, ZNF513, GPS2, CLDN9, CASP2,
ZFP36L2, CDKN2AIP, FICD, RNF6, E2F2, REPIN1, SETD6, OXLD1, HSPA8, ZNF556, HSPA2, TMEM74, ZNF689, FOXD3, ATP5IF1, ZNF581, ZKSCAN1, SPMIP10, NKX3-1, ZIK1, ADRA2A, OR56A3, P2RY1, C1orf162, CDC6,
PCNA, USP2, UNC119B, FAM110C, ATP23, ELP5, HSPA1A, TREX2, RIN1, DUSP12, NSMCE3, GRPEL2, C21orf91, H1-3, NRARP, SRSF8, ZFPM1, DCLRE1A, CHCHD7, PSMD12, ID3, TOB1, C1orf216, F3, HOXA1,
CD83, HES6, PDHX, PRPF39, NOP56, VMO1, AKAP17A, SPINDOC, TDRD6, BAG3, TBCC, DIO2, TWF1, RNF113A, MYNN, EIF5, UBB, CCNE1, TIMM17A, PPAN-P2RY11, TSPYL2, ATF4, ZNF181, SP6, GRM2,
IDI1, GATA2, VHLL, GNL2, DCAF12L2, ZSCAN12, PKMYT1, CLDN4, PRPF38A, CCDC59, OSBPL7, S1PR5, SPACA5, DNTTIP2, EZHIP, IER2, NUP42, C1orf35, CD274, PSMC3IP, RNASEH2A, NR0B2, KRT8, CBX8, MKKS,
FOXA3, CDT1, CIMAP1A, PSMD7, DYRK3, THAP10, LTC4S, PLK3, H3C7, IFFO1, ZBTB32, DMRT2, SF3A2, ZNF124, GTF3C4, IQCC, PEAK3, ZNF703, TENT5C, CDR2L, GFER, SP9, PPIF, LLPH, KRT18,
DNAJB13, NANOS2, SOWAHB, SPEF1, FOXD2, FAM76B, INPP5E, ZNF771, PGRMC1, UQCC4, BCAR1, PDRG1, ZNF488, HOXD13, SIRT7, MAGEA1, STK17B, ZNF596, ETF1, SIX1, BCL6B, ZNF547, DYNLL1, IRF1, SLFN11,
FAM181B, PPP1R3C, MARCKSL1, CCNE2, FAM111B, ZGLP1, SLC30A1, SAA2-SAA4, ALKBH2, WDR74, TRIM26, IP6K2, TNK1, GZF1, WDR97, ACP4, JUN, ADRM1, CAMLG, NKTR, KANSL2, RBAK-RBAKDN, RBM22, TXNL1, UROD,
SOX9, PLPBP, RHOV, DLX6, POU3F4, FZD10, LHX1, ZNF570, MROH6, DSG3, SRSF7, ZSCAN29, VDAC3, SURF6, KIAA1143, ID4, PMAIP1, PNN, NDOR1, SF3B4, PRKAB1, BAMBI, HHEX, ZNF195, KBTBD6,
NEURL3, TSSK6, SLC20A1, DLL4, CHRM4, SERTAD3, SLBP, HSPA1B, EPHB3, MASP2, TUBB2A, PLEKHF2, TXLNA, SRSF6, TUBB2B, RGS2, PSORS1C1, MAIP1, DCAF4L1, CBX4, RIOK2, DPEP2NB, SIM1, GMNN, TIAL1,
MRPL35, PKN3, ZNF92, TUBB4B, ZNF211, KLF18, LBHD1, KLHL17, SRSF3, GFUS, RASL11A, BHLHE22, WDR90, POU3F2, DNAJB1, AP4B1, DUSP2, OAT, ATAD2, IRF7, RCOR2, DDIT4, RBM4B, ZNF134, MAD2L1BP,
YWHAH, ZNF888, OSR2, HES7, BRD2, TCF15, ZIC3, CCDC137, TRA2B, ANGPTL5, MEX3B, TNNI3, SLC25A15, TXNL4B, UBE2Q1, MBD4, AKIRIN1, ZNF304, MIA, MYSM1, ZNF222, TRIM28, ZNF878, TRA2A, GCC1,
ARL4D, YOD1, HAUS2, G0S2, RHBDD3, NCBP2AS2, MID1IP1, SAP18

Down-regulated or lower (1159):
EXPH5, FOXK2, TBC1D12, P4HA2, CDKL5, RNF130, CYP20A1, LTBP1, RDH10, FER1L6, FNDC3A, MOB2, MCTP1, DYRK1A, ARAP2, RAB3IP, ARID2, SNX30, LAMC1, WIPF2, TTC9, EVI5, SYT9, TRIM24, CNTN1,
DUSP4, CACUL1, FGFR1, CASK, ARHGAP21, RASSF3, ATXN7, SAMD4A, TPST1, GREM2, SLC37A3, NEDD4, TEAD1, NFE2L1, PTPN21, C5, BIRC3, ZFYVE1, MEGF9, SPPL3, GLCCI1, TBC1D14, PPP1R3B, TLE1, RBM6,
ATF7IP, RAB30, ENOX2, WDFY2, GARRE1, TMEM132D, NRXN3, BRMS1L, PELI2, PJA2, TENM3, NEO1, STAG2, ENOX1, CNOT4, EHMT1, KAT6A, ITCH, FNBP1L, CRIM1, PLEKHA8, KLF12, SKI, SRGAP1, HDAC9,
ZSWIM6, RNF216, PIAS2, CCBE1, SLC44A1, NRXN1, HEG1, GALNT15, NR3C2, FRMD5, PPM1L, ATP11B, SP2, FAT4, GRHL2, ROCK1, MB21D2, CRAMP1, CARD16, TAF4, GLCE, CACHD1, MARCHF8, AGAP1, TNFAIP3,
SLC19A1, SPIRE1, SMAD3, ZFYVE26, PTPN14, ETV6, SLC12A6, MAST4, EPC2, NR6A1, IL6R, GABRB2, PUM1, UBE4B, DRD1, BTBD7, TGFBR1, RALGPS2, MGA, SUN2, GNA12, ADIPOR2, ADAMTS9, MITF, SEC24D,
NANOS3, ARHGAP11A, SULF1, FOXP1, CXADR, RSU1, SGPP2, TCP11L2, TAB2, RAPGEF1, BMAL1, ZBTB38, DPY19L1, KDM7A, STXBP5, SSH1, RICTOR, SOX5, ZNF277, EPHB1, EPB41L3, SGPL1, TRIP12, DIAPH1, CLASP1,
SH3RF1, WDR44, WDR7, MAP3K2, PPFIBP1, EXT2, KCNH5, RHOBTB1, PKD1L1, ARHGAP12, MAN1C1, RAB38, TUT4, IGSF3, PSEN1, FAM53B, UBTD2, SCEL, HS3ST2, TBC1D22B, MACC1, DAB2IP, THSD7A, CNOT1, RELCH,
MAP4K5, CREB3L2, DCBLD1, CELF1, LUZP1, SMAD2, LMBR1, AHRR, LINGO2, DNAJC10, PDE3A, ANKRD11, NOMO2, YES1, CDK8, IQSEC2, NUP160, MICAL3, AMBRA1, EFNA5, MYO1B, LGALS12, RABGAP1, JMJD1C, MYO10,
ILRUN, RBPJ, ERBIN, TEAD4, TMEM117, TBL1X, PUM2, RHBDD1, RASAL2, CBL, RB1CC1, MAP3K9, ATG13, ABHD17C, PANX1, MTDH, NCOA2, TGFA, PTGS2, ZNF609, SPAG9, NUP98, TAF4B, COBL, PRDM6,
RNF145, MAP3K5, B3GALT1, GRB2, PSD3, ARHGAP20, TAF3, FOXO1, SNRNP200, PICALM, LHFPL2, UBXN7, BLTP3A, ABHD2, JARID2, HS6ST3, MICAL2, LDLRAD3, ARHGEF12, TMEM156, CDYL2, VAC14, TMEM51, WDR25, ATRN,
SPRED2, GCLC, GALNT10, NIPBL, ST6GALNAC3, NEBL, R3HCC1L, UBE2R2, FBXW11, KAT6B, AP2B1, KIF26B, JAKMIP3, RRBP1, NSD1, B4GALT5, TMEM178B, LARGE1, LRP8, SLC45A4, SBNO1, DENND4A, LRP12, MPZ, ATXN1,
MAF, CEMIP, SUFU, ARHGEF11, C4orf50, SLX4IP, PDK4, SYNM, TACC2, SMURF2, RUNX1, FRS2, KLF13, NDE1, FBXL7, LIMA1, PITPNC1, RORA, ARFGEF1, SLAIN2, CLMN, FMNL3, SLC6A6, GPSM2, ITGAV,
PBX3, BLTP3B, USP25, MLLT10, MSH3, FOXN3, PTBP3, ZCCHC14, LRCH1, MPRIP, RNF13, B4GALNT3, ZNRF3, EHF, DTNBP1, SH3D19, CASTOR2, RIMKLB, FGF9, ANGPT2, RAB11FIP5, NHSL1, ZSCAN5A, FSTL5, TRIO,
CDS2, ALCAM, LTBP3, KIF21A, SETD2, VKORC1L1, WBP1L, NFKB1, GANAB, KANSL1, DNAJC3, NCSTN, PDE4B, CDC27, LIF, GALNT18, ATF7, BPTF, SHROOM3, MYO1E, CTNNBL1, CNOT6L, ARHGAP35, CUL1, EGFR,
KDM5A, TLR6, PIGU, TSPAN14, ABL1, JADE2, PTK2, RNF169, KATNIP, RNF24, PDE8A, INTS9, ARHGEF18, SPSB1, SEC14L1, MARCHF1, PDS5B, TOP2A, TULP4, SPATA13, SRPK2, GAB2, ECE1, FGD4, TLN1,
NUP205, ITGA6, ARID3B, PLEKHM1, NCKAP1, SYNJ2, NEDD4L, TCIM, GAPVD1, CSNK1G1, MAN2A1, ELOF1, PIBF1, TP53BP2, POU2F1, MKLN1, TANC1, BAIAP2, CHSY1, PEX5L, BCORL1, PIK3R3, MAGI3, DOCK4, SLIT2,
GRAMD2B, CCNY, STX3, MFHAS1, LGR4, SPTBN1, OGDH, MCC, CCDC180, TENM4, MICU1, KLHL29, CCDC93, SGMS2, STK35, IGF1R, PIP5K1B, CTNND2, AVL9, OSBPL8, NIBAN1, PTCHD4, RAB7A, BAZ2B, TANC2,
UBAP2, ANKRD12, KCNQ5, ZNF804A, SLC7A1, OSBPL6, TRPS1, NRCAM, HECW2, RARB, KDM6A, CLEC16A, SLK, FBXO11, MCU, SRGAP2B, OSBPL9, SEMA3E, COLEC12, RBMS1, PRKCH, JAK1, NHS, WWP1, RRAS2,
REV3L, PDE4D, MED13L, SAMD8, ITSN1, FZR1, MTMR3, ZNF638, PHACTR2, ZBTB20, KSR2, FOXO3, F2RL3, TRAPPC8, MAML3, PPARGC1A, MBNL1, PTPRM, MTOR, ARHGAP18, YPEL2, CYP1A2, STX18, EXOC6B, TMEM200C,
MPG, GAREM1, IGF2R, EPS15L1, UXS1, TOX3, ARID5B, PARN, NF1, DNAJC1, GRB10, ANKH, USP32, NR3C1, FRMD6, ANKRD28, MAP2K4, CTDSP2, TYW1, GIGYF2, GSK3B, EPB41L4B, INPP4B, TTC21B, LURAP1L,
TTC28, ARRB1, SIK3, USP6NL, KIF13B, RSF1, TBC1D4, SNX25, JAZF1, ERBB4, ACVR1C, SSBP3, TDRD7, SORBS1, PLAG1, ZNF644, WASF3, CHST9, OCLN, MAP4, NLGN1, SHANK2, LIMCH1, ARHGAP32, FBXW7,
ASXL2, SLC38A1, CORO1C, PHLPP2, MALT1, STRN, PDS5A, IRAK2, PLXNA2, NPC1, WWC1, KDM5B, APLP2, ZDHHC14, CDK6, RLF, FAM193A, CHEK2, PLPP3, BTBD9, RPS6KA2, PEAK1, WDR20, MARK2, SLMAP,
SRGAP2, MFSD6, SNX13, ZFAT, CAPN2, HOMER2, PLEKHM3, PPP2R5E, USP34, SPNS1, PDE7B, AGO2, FYN, SNX29, HIPK3, BACH2, CPT1A, ABCB1, OTUD7B, CNST, NR2C2, GATAD2B, FSTL4, HELZ, PIK3CB,
SLTM, WDFY4, AKAP13, LAMC2, HYCC2, PPARD, EPAS1, FHIP1A, PGPEP1, DENND1A, ZNF592, DOP1B, AFF1, DHX8, WDSUB1, SIN3A, SMG6, MTCL1, GAS2L3, STAM, MAP7, FGF12, ABTB2, SEC24B, TOM1L2,
HDX, BMP2K, RPRD2, DOCK11, AAK1, RGS7, FNIP1, DNAH5, TBC1D9, CLIP4, ASAP1, NFATC3, DISP1, SAMD12, BOD1L1, TPX2, EXOC4, JADE3, CRB2, EIF4G3, GPRIN3, SUSD6, CYP1A1, RUNDC3B, FCHSD2,
LRP6, GPBP1, LYN, ACTN1, ZFYVE9, DAAM1, MAPKAPK2, GFOD1, PDZD8, SLC22A23, CCDC85C, STARD13, FAM107B, AFF4, MYO9A, NPAS3, ARNT2, ZNF236, GOLIM4, GPD2, MORC3, PRR11, RPS6KC1, PHF3, ANKRD44,
CNTN4, SH3PXD2B, MEF2A, PIWIL4, APBA1, ADAMTS17, PDPK1, BCL2, EYA1, ATE1, GPR107, GPBP1L1, SHB, SMARCA2, CDH18, CERS6, ACVR1, PRDM1, GPCPD1, CARMIL1, SPECC1L, CABLES1, TIAM1, ATF6, ZMIZ1,
XKR4, GRK5, PIK3CA, CEP85L, TET2, CXCL8, ITGB6, USP9X, ANTXR2, TCF7L2, ATXN7L1, ZFAND3, PHACTR1, APLF, CCDC6, PLCL2, HIPK2, DIPK1A, POLR3B, ITPR1, DLG5, IRS2, NALF1, UGCG, SWAP70,
FUT8, SEL1L, DKK2, NCKAP5, MTM1, MAP1B, EPHA7, CLCN3, FOXJ3, KIAA1217, TESK2, MERTK, PRKCA, IQGAP1, SORL1, TOP2B, RBM15, PAFAH1B2, DISC1, MAP4K4, MCPH1, SMCHD1, UNC5D, RBFOX2, TNRC6B,
FBXO34, USP48, ELF5, RGS12, ARHGAP26, ARHGAP17, CKAP5, PRKCE, DYSF, CDK14, DTNA, TTC7A, NIPAL3, DCBLD2, STAT3, ZCCHC2, PLCB1, DPYD, METAP2, OPA3, UBR1, HERPUD2, GULP1, SPTAN1, UBR2,
DDX10, CCNJL, LRRC1, KCNK13, SLC2A1, BTRC, GNAQ, PKN1, LNPEP, PAX5, TECPR2, ELAPOR2, PKMYT1, HIVEP2, DNM3, ZCCHC24, REL, BRD10, KIAA0232, MAPK6, RPS6KA5, CLSTN1, APBB2, PSME4, PODXL,
FRMD3, YEATS2, RHPN2, XPR1, GJA3, TRAM2, TMTC1, BMPR1A, NBEA, REPS2, BICRA, QKI, ARHGEF4, NAV2, IKZF2, CCPG1, CYP24A1, RAD54L2, PRKG1, CAMSAP2, DSTYK, ANKIB1, KBTBD11, NUP210, HIVEP1,
AHCTF1, LRRC8B, TLK1, KIF16B, PBRM1, KSR1, ATP2B1, PDE10A, PARP4, PPM1H, KIF1B, EPHB2, PROC, MAP4K3, ATP2A2, UBE2H, FNDC3B, MPP2, ZNF407, PHF20, ARHGAP42, SEMA6D, EFR3B, ITGB1, SENP1,
WDR37, C1orf226, KIAA0319L, SRRM4, USP12, EDC3, LRFN2, PPP6R3, DIAPH2, VCL, HPCAL1, PRG2, RCOR1, UIMC1, SAMD5, AHDC1, PTPN1, PIP5K1C, UNC5B, PIP4K2A, ZBTB44, RAPGEF5, PGBD5, STRN3, SEMA3A,
MAPRE2, SSH2, ANKS1A, GALNT2, KCTD1, ATP9A, MYH10, TNRC6C, SINHCAF, PTPN4, ADCY9, DCAF6, DNAH17, NCAPD2, COG5, SLC41A2, CDK17, FAM184A, WNK1, DNAJC6, STON2, SLC12A2, INSR, DENND5A, ZHX2,
PTPRA, MEIS1, SASH1, TXNRD1, RASA2, MAP3K1, SENP5, ITSN2, NCOA3, RAB3GAP2, SPRY1, CERT1, AUTS2, FAF1, LPP, KHDRBS3, KCNB1, ABL2, PRICKLE2, NRP1, CPEB3, KDM4A, MARK1, GON4L, GPR137B,
ASH1L, WASF2, ASXL1, FBXO25, RAB6A, TMEM131L, SOCS5, HLCS, HELT, MECP2, ELL, XYLT1, CNOT2, EPS8, HECTD1, CDC42SE2, VAV3, NPEPPS, ZMYND8, TRIM44, FAM168A, SWT1, SVIL, SLC2A12, MARCKS,
RB1, CUX1, THBS1, LMTK2, DOCK9, LY75-CD302, CRTAC1, CREBBP, MRTFA, N4BP2, PAG1, MAP3K3, CADPS2, THRAP3, CDKAL1, SNTB1, RASSF8, FERMT2, IPO11, DLGAP1, IRF2BP2, INHBA, RERE, TJP2, TSPAN5,
CADM1, KCNE4, LARP4B, PLEKHA2, CNKSR3, GLG1, CDC42BPB, MAPKAP1, SIPA1L2, RFX7, SMURF1, INO80, ERG, SEC24A, ARID1B, TJP1, CCDC73, GOLGA4, FOXP2, KIAA1671, NIN, CXCL2, STK4, STK24, NUMB,
SORT1, WWP2, FAM117B, FOXK1, ZNF608, ZNF516, EPRS1, LPIN2, CDC42BPA, FAM184B, PARD3, ZFHX3, STK10, BMF, PTPRK, DGKK, ARHGAP9, SNX9, BDP1, UVRAG, SESTD1, TNIP1, NOMO1, HDAC4, LMO7,
BMPR2, MYO5B, TLK2, KCTD16, AKAP12, KIAA1549, SYNGAP1, ARID4B, RYR3, SH3GL2, GLS2, TMTC2, DIP2B, MSL2, APP, RNF144A, CXCL1, NTN4, TENT4B, PMEPA1, PPP1R12A, PHLPP1, DIP2C, CEP350, SYT1,
STS, ERC1, BRF1, ARHGEF7, ARIH1, MAN1A2, MBD5, LIN52, CHRM3, MBTD1, FTO, ONECUT2, MAPK8, PRKAA2, RIC1, NEK1, HOMER1, TAOK1, POU2F2, WDR70, PPP1R13B, SLC16A7, CDYL, SV2C, ITFG1,
SAMTOR, CLIP1, TLE4, EXT1, ZNF292, CAMSAP1, CDH2, SPATS2L, CREBRF, CLNK, ARHGAP28, CHSY3, MAP3K20, ARHGAP24, TG, LATS2, KLHL5, TET3, CEMIP2, SGMS1, BUB1, TGFBR3, PPARA, RAPH1, SFMBT1,
PPP2R3A, ELP3, TSHZ1, CDC14A, MTCL2, UPF2, MAMLD1, DHDDS, PKN2, SOS1, ADAMTS18, LRRN1, RNASE12, RAPGEF2, SLC10A7, ZHX3, ZBTB7C, CDK19, SND1, NEMP2, NCOA7, SV2B, SEMA6A, NRF1, JAK2,
IFFO2, RCAN1, CAMK1D, TYW1B, EMSY, B3GLCT, RIN2, SPAST, SYTL2, PLCL1, DENND5B, NPAT, PLEKHA5, BRINP1, RNGTT, NEK7, TOP1, INPP4A, SIPA1L1, TNFRSF21, ENTREP2, MGAT5, TMEM131, TTBK2, AFAP1,
USP7, PALM2AKAP2, CLPB, CDK12, LEF1, PRDM15, ANO6, NOMO3, TAOK3, ABR, TCF20, PTPN3, PUDP, CDK13, LCOR, ADAM10, EEPD1, GPR157, BICRAL, NFYA, CTNNA1, KPNA6, IRF2, TTLL11, NECTIN1,
ROCK2, NCOA1, CCSER1, HS6ST2, WWC2, NCK2, CAMK2G, TGFBR2, CYP1B1

Study: GSE195663
